# CDK2 knockdown 96h MCF7

Organism: Homo sapiens
Source: Enrichr library L1000 Kinase and GPCR Perturbations
Set type: genes differentially expressed after knockdown, knockout, mutation or overexpression of the named gene
Resource: https://clue.io/

Up-regulated or higher (300):
ZXDB, THAP4, MAST1, GNS, TGM5, YWHAH-AS1, CKMT2, ASB9, CLDN11, ATRX, P3H3, SRSF8, USP3, DMWD, DRD2, ADAM2, SLC6A20, VPS13D, RPL30, TPT1, CDK20, C9ORF38, SRD5A3, RPS23, CD300C,
RARB, RNF32, PGS1, TLX1, RECQL5, MRPL35, TSNAXIP1, ZNF688, GARRE1, NIPAL3, AQP2, ENTREP3, PRKAA2, EPS15L1, SRPK2, NTM, CARF, SIN3B, LRTM1, COX10, PIGQ, ZC2HC1C, KLHL22, ERC1, GRIK2,
CYP2C18, CLSTN2, MYO10, TCF25, PLA2G15, TRPM3, TIMM22, RPS4X, CNTNAP3B, HRH4, ATG7, MNS1, PDPR, RPS2P45, H4C7, SLC28A1, AP5M1, OCLM, EPHA5, LRP5L, MOCS2, AFF2, GRIA3, COPE, RPS18,
LCN2, EIF5A2, TRMT9B, STK10, AKAP9, IL1RAPL1, RPLP0, PDCD5, NOL7, ZNF821, PI4KB, PCDHGA8, HR44, MEAK7, ADAMTS8, TAP2, TLL2, RPS3A, GFM1, MGST2, C2orf72, AAK1, TLR4, TBX4, FDFT1,
HSD3B1, GRM7, STARD8, BZW2, POU1F1, APRT, RPS27, BPNT1, RPS13, PTEN, TMEM212, TAF7L, AVPI1, FAM50B, EBAG9, HHIPL2, PIK3R2, DDX21, ZNF471, RPL4, CGGBP1, IFNG, LOC202181, PRKD1, MAGIX,
LOC730101, ZNF75D, CCN6, DCUN1D1, AARSD1, RGS6, ETV3, ELP6, NOTCH3, C8ORF60, NAV3, SDK2, ZNF580, TCP1, RNF126P1, PADI3, IFNA2, PKDREJ, RPL6, RPL23A, GMPPA, FMOD, RPL13, PYGO1, FUT5,
CFL1, ZFHX2, ADGRE3, HEXA-AS1, COL6A3, H3-4, DBT, SUPT7L, BCL2L14, OR7C1, QARS, SNX29P2, WSCD2, ZNF225, RPLP1, MYH8, ANKRD13C-DT, SCARB1, RPL7, EMC2, F7, SECTM1, CXCR5, CEP162, DRC8,
GTF3C2, MEFV, MYB, KCNA4, PIAS3, STK38, RPL7A, MRPS11, TINAGL1, FFAR3, LOC100131510, UBTD1, DRC3, B3GAT1, GPATCH4, RPL9, ACKR5, PSMA4, ARHGAP24, RPL41, SUGP1, KCNA10, EEF1A1, PRPS1L1, EFCAB6,
EDRF1, TRPC3, CEP152, GBF1, H2BC7, NFASC, CAPN9, DMC1, TUBBP5, SQOR, USH2A, TNIP3, ARAP1, CCNK, DNAH6, OPRK1, REN, ZBTB33, KRT8, EGOT, WRNIP1, FSTL4, PRPF3, INPP5E, CCDC57,
MCF2, FASTKD4, SIRT7, HIF3A, PLSCR2, OSBPL2, NR1H4, ZNF234, BTN2A2, ADRB2, HOXC4, HSPA1L, MRPL20, ATP6V0A4, ADCY9, DET1, HLA-DRB4, KLHDC4, PDZD7, QPCTL, SLC48A1, ANKMY1, CMKLR2, SACK1E, EIF2B4,
PPP2R5A, MROH9, SH3PXD2A, HEMK1, CCN4, CNNM2, RPS15, RPL34, POU4F2, RBM26, KRT19P2, ABHD2, EPB41L5, MICA, TAF13, NDUFAF7, PES1, CANT1, UBC, ENGASE, ME2, IFRD1, XPO7, CAMK2B, ASCC1,
GARS1, LHCGR, BCO1, ATXN7L1, PRR34, DTNB, NPHP4, ANAPC13, LILRA1, XYLB, SMPD2, FICD, MAP3K13, SCUBE3, RAD52, GDAP2, GEMIN7, FLJ20712, NOL12, PCDHA6, ZBTB7A, TBR1, MACF1, MLX, ZP2

Down-regulated or lower (300):
SMIM8, CENPO, KCNQ4, PARP11, MTO1, PLEKHH3, OR2F1, GNA11, YES1, ACTG1, RACGAP1, ADAM5, WDR25, ARK2N, TAF6L, ZBTB17, TRIO, STMN1, GTF3C5, RFX3, ZBTB39, CD46, MSH4, RRP1B, G6PC2,
POLR2D, MKI67, MUC8, IL11RA, NUP62, TRIM21, IGH, HIC1, KIR3DL1, GUCY2D, KPNA3, ROCK1, FZD2, CLCN1, UBE2V2, MTA1, SLC5A4, WWTR1, SLC25A21, LSM12, PPIG, LLPH, PAQR6, STAU2, KMT5A,
PVT1, CSN1S1, CLIC5, KCND1, KLHL7, MUSK, OR1A1, CSTF2T, KHSRP, DCAF15, BTN2A3P, SMO, PPP2R5E, ABCD1, INPP1, CD226, RAX, ANAPC1, SPEN, MCPH1, MEX3D, NSL1, PUF60, TEDAR, PRDM13,
PLA2G5, SYF2, SPP1, HRH2, TTTY2, GLRA1, MAGOH2P, GJA3, SRSF10, PAPOLG, KCNJ5, ILF3, RXFP3, SEMA6D, FOXE3, TM9SF1, PIAS4, PCIF1, CDH8, CDK3, PSPN, YIF1B, CACNG5, KDM3B, HTR1D,
PCDHGB6, GNAT1, NEUROD4, ARHGAP19, CTLA4, BMP8B, RFPL2, ZNF442, PCDH1, THOC1, CDK2, STK25, DOCK6, PAIP1, CGRRF1, GDF15, C3orf36, PDE6A, FGFR3, CACNA1I, SF3A3, TCF3, PLK4, EPHA4, OXA1L,
LSM5, LMNB2, ZNF672, N4BP3, TERF1, ZNF267, CYP2U1, CRHR2, PTGER4, MARK2, BRPF1, SOX21, TIAM1, POLQ, CDC14A, ZNF83, CEP72, BTBD3, MAGEC2, CYTH3, B3GNT2, PPP1R8, TOR1A, TNFSF8, LUZP4,
AKAP3, SOX11, IGHG1, FOXM1, RAP2B, CTDP1, SPAG7, ESF1, NPY2R, NSG1, HMOX2, ZNF197, INPP5J, NEU3, DSTNP2, ATXN3L, GABRQ, MED16, EIF4EBP2, KIF2A, PTPN21, PRKD3, LOC100093698, KRT1, NHLH1,
NFKB2, PPP4R3B, AZGP1P1, NUP160, SCD5, PIDD1, SCRG1, ZNF239, PPP1R12B, ZNF613, TMPRSS2, MAP3K9, INTS12, SCEL, L3MBTL1, PLEKHM2, TPSD1, LGALSL, CDYL, PRODH2, EPB41L2, IL25, LRRC14, CDH1, LPAR2,
GLP1R, GGA2, CPN1, IQSEC3, PRRG2, H2AX, KNTC1, ZNF440, GTF3A, KRT84, RBBP9, TM7SF3, LSM6, ADD1, KLF17P1, CD6, ZNF460, PHAF1, CRCP, CRYBG2, TRAM1, LOC440792, GNAS, PTPN1, PGGT1B,
RBM48, TLK1, IL3RA, RAD17, APH1A, STEEP1, PPP4R3A, PAX7, SENP5, HUWE1, ARID3B, PHF2, IL17A, TLK2, NCAPH2, PSMD7, COL14A1, E2F6, ABHD17A, GMEB1, CWF19L1, KRT37, NOX3, CEP170B, CHMP4A,
ANP32CP, PLPBP, LOC145678, ZNF227, CNOT4, CCNT2, CDX4, HSD3B2, LMAN1L, LMTK2, SLC4A1AP, EHMT1, OR5I1, PBX2, TEC, RFC4, DGKQ, ONECUT1, PPP2R5D, SOCS1, WTAP, PIGH, ZNF576, PFKFB2, PSME4,
ICAM1, MORC1, FBXL18, LZTS1, TFAP4, SLC45A2, TNPO2, VENTXP1, ZSCAN32, DCLK1, GAPDH, AMBN, SCAND2P, SLC41A3, SEMA7A, NOCT, DPF1, ADPRH, MOB1A, PACC1, COQ10B, PECR, CHRNB1, LINC01565, GIPR
